Set: CPC006 HEPG2 6H-akt inhibitor iv-10.0
Species: Homo sapiens
Database: Enrichr library LINCS L1000 Chem Pert
Set type: genes differentially expressed after treatment with a drug or compound
Resource: https://clue.io/

Up-regulated or higher (44):
- PTPN22 (protein tyrosine phosphatase non-receptor type 22)
- DICER1 (dicer 1, ribonuclease III)
- ATF1 (activating transcription factor 1)
- KIF18B (kinesin family member 18B)
- ITM2B (integral membrane protein 2B)
- UTP14A (UTP14A small subunit processome component)
- PRCP (prolylcarboxypeptidase)
- HSPH1 (heat shock protein family H (Hsp110) member 1)
- NOX4 (NADPH oxidase 4)
- GJB3 (gap junction protein beta 3)
- LGI1 (leucine rich glioma inactivated 1)
- BCLAF1 (BCL2 associated transcription factor 1)
- DDX31 (DEAD-box helicase 31)
- ACSBG1 (acyl-CoA synthetase bubblegum family member 1)
- CCDC59 (coiled-coil domain containing 59)
- TM4SF1 (transmembrane 4 L six family member 1)
- C11orf71 (chromosome 11 open reading frame 71)
- TAF6 (TATA-box binding protein associated factor 6)
- MELK (maternal embryonic leucine zipper kinase)
- NPRL3 (NPR3 like, GATOR1 complex subunit)
- COL4A3 (collagen type IV alpha 3 chain)
- ANGPT2 (angiopoietin 2)
- CTNNAL1 (catenin alpha like 1)
- IGHM (immunoglobulin heavy constant mu)
- ID4 (inhibitor of DNA binding 4)
- NPAS2 (neuronal PAS domain protein 2)
- IRS4 (insulin receptor substrate 4)
- ATP2B3 (ATPase plasma membrane Ca2+ transporting 3)
- HUS1 (HUS1 checkpoint clamp component)
- PTPRC (protein tyrosine phosphatase receptor type C)
- AURKA (aurora kinase A)
- LAP3 (leucine aminopeptidase 3)
- PTPRJ (protein tyrosine phosphatase receptor type J)
- IL22RA1 (interleukin 22 receptor subunit alpha 1)
- MAGI1 (membrane associated guanylate kinase, WW and PDZ domain containing 1)
- HOMER2 (homer scaffold protein 2)
- TG (thyroglobulin)
- GABPB1 (GA binding protein transcription factor subunit beta 1)
- IQCH (IQ motif containing H)
- ARHGAP19 (Rho GTPase activating protein 19)
- PPP2R2D (protein phosphatase 2 regulatory subunit Bdelta)
- CACNG5 (calcium voltage-gated channel auxiliary subunit gamma 5)
- MVB12B (multivesicular body subunit 12B)
- SOX4 (SRY-box transcription factor 4)

Down-regulated or lower (18):
OXA1L NRSN2 CACNB1 CHL1 ATF4 RMC1 C6orf62 CD7 HNRNPH2 PIERCE1 CACNA1I MISP TUBB6 HNRNPL ASGR1 CAPRIN2 NRTN GNA11
